Proguanil
Homo sapiens, Enrichr library LINCS L1000 Chem Pert Consensus Sigs

Set type: genes differentially expressed after treatment with a drug or compound
Resource: https://maayanlab.cloud/sigcom-lincs/#/Download

Up-regulated or higher (243):
KLK2 SELL KYNU NVL PMEPA1 HS3ST3A1 KRT8 IL7R PEG3 MSMO1 FAM13A RNF144A CNNM3 TMSB15A TGFBI SFTPB WSB1 GALNT7 SOX11 ITGA4 COL9A2 KCNN2 NID2 NKX2-1 VLDLR
LTBP3 CEACAM5 GAPDH TM7SF2 BAG6 GUCY1A1 PNRC1 CXCL9 IFRD2 ATP8A1 SORBS2 MAP2K2 OAZ1 CCR2 EMP2 TBC1D4 WASF1 ACTL6A PFN2 FADS1 RAB38 SVIL PCP4 MCTP1 LDOC1
KCNS3 BSG SCD5 FOSB TMEM158 RNASE6 BMP6 BEX1 CELF2 TFPI2 CDH2 BPHL KLHDC3 LEFTY1 ENO2 ALDOA CCNI HOXB13 CHST1 MAOA NDRG1 GREB1 ARMCX2 GPX3 LMO3
CKB QPCT MYO1D CAMKK2 PAN2 AFP HDAC9 CCNB1 TNFSF13 PHLDA2 TNIK SERPINB6 FOXE1 SEMA3C OPHN1 IARS2 CHMP6 GPI CTSS NKX3-1 TGFB1 GPX4 MEA1 PHKA1 POLR2I
PLAAT1 ACOX2 CCL20 KLK11 GNG11 IVNS1ABP FBXO28 CCN3 SLC23A2 FZD5 DEGS1 PXN AGPAT1 SPOCK1 DPP4 TLE5 GSTT1 RGS17 NPY NRIP1 TNFSF4 RNF167 P4HA1 DCAF16 BHLHE41
CLEC7A RNF5 PARM1 FADS2 ACLY SHTN1 TLE2 SRC TOX3 ST18 ST3GAL5 AUTS2 ARPP21 ITGA3 CAPG CPE CYBA ITGAE IGFBP5 BMP2 SPTSSA SPART BEX4 LIMCH1 KRT7
SNCA TSPYL5 INSM1 GTPBP8 CXADR CYP4B1 PPP1R9A TGFA PFKP KLK3 CORO1A CD74 DCT GPC4 TADA3 PLCB4 MYCL CNPY3 GREM1 ZBTB18 PLA2G4A DNAJB14 APOC1 TLN1 PIEZO1
LPL CD9 SELENOW COCH CBR4 DCAF10 TYROBP ARPP19 RAD21 BANF1 MMP12 ADGRF5 HMGB2 TNIP1 TAGLN2 PITPNC1 SFTPA2 NRN1 PNMA2 ITGB3 CEACAM6 GUCY1B1 POMZP3 DAZAP1 ASCL1
PON3 CASD1 PDE9A LBH DGKD PKM POLR2E BANK1 NCAM1 CAMK2N1 BST2 EPHX1 BNIP3 CALR SLCO2A1 NOL3 CIT MRPS16 PBX3 PLOD2 PIP ENTPD6 GOLT1B WFDC1 ENAH
CSF2RB CCNG2 GSDME PPP3CA SLITRK5 PEG10 LSM7 AP1S2 PADI2 RFNG SLC4A4 SPP1 ODC1 CSGALNACT1 RNF139 LGALS1 SPOCK2 AKR7A2

Down-regulated or lower (250):
AADAC, ABCC5, ABCD3, ACOT7, ACSL5, ACTG2, ADD3, AKAP7, ALDH1A1, ALDH4A1, ALDOB, AMDHD2, ANO1, APCS, APOC3, ARFGEF2, ARG1, ASNS, ASXL2, ATF3, B4GALT5, BHMT2, BICC1, BLVRB, C1R,
C1S, CALML3, CARMIL1, CASP4, CASP7, CD248, CEACAM1, CFD, CFH, CH25H, CHPT1, CHRDL1, CIAO3, CLDN10, CLU, CNDP2, CNOT4, COL5A2, COQ8A, CP, CPA3, CPT1A, CRP, CRYBG1, CSTA,
CTSK, CXCL12, CXCL14, CXCL2, CYP2C18, CYP2E1, DCN, DDX10, DEFB1, DLD, DLK1, DNAJB9, DNAJC2, DSG1, DSG3, DYNC1LI1, EDN3, EGFL6, EIF5, ELANE, ESR1, F3, FBLN1, FBLN5, FGFR1,
FGFR3, FHL2, FKBP11, GAB2, GABPB1, GABRP, GALNT3, GATM, GBP1, GBP2, GC, GCLM, GLUD1, GNAS, GOLM1, GPM6B, GSTK1, HAL, HEATR1, HEPH, HIC2, HOPX, HOXB6, HSP90AA1, HSPA2,
HSPA8, ID4, IDE, IFI27, IFIT2, IFIT3, IGF1, IGFBP4, INPP5F, IRS2, ISG20, ISLR, ITGA6, ITIH1, KLF10, KLF4, KLF5, KLHL21, KRT14, KRT15, KRT17, KRT23, KRT5, LAMA2, LAMA3,
LAMB1, LBP, LGALS4, LMO2, LMO4, LRRC17, LYVE1, MAGEB2, MAP1A, MAPRE1, MCL1, ME1, MECOM, MEOX2, MFAP4, MICB, MID1, MITF, MMP7, MRPS31, MSX1, MT1F, MT1G, MT1H, MT1HL1,
MT1X, MT2A, MTCL1, MUC5B, NFASC, NHERF1, NIT2, NMI, NNMT, NPL, OLFML3, ORM1, PAGE4, PALLD, PDGFRA, PEX3, PHLDA1, PHTF2, PI3, PLA2G2A, PLIN2, PLTP, PMPCB, PNP, PRKCB,
PRSS3, PSAT1, PSMB8, PSMC2, PSMD4, PTCH1, PTGDS, PTPN2, PTX3, RAB11FIP1, RAB29, RAMP1, RAPGEF2, RBBP8, REG1A, REG3A, RIPK2, RNASET2, RND3, RRAS2, RTP4, RUNX3, SERPINA5, SERPINB5, SERPING1,
SLC25A5, SLC2A5, SLC30A1, SLC35D2, SLC7A1, SLPI, SMAD3, SNAI2, SNRK, SNW1, SORD, SPINK1, SPON1, SPR, SPRR1A, SPRR3, SRGN, SRPK2, STK17A, SUPV3L1, SYT1, TACSTD2, TAP1, TBC1D2B, TCN1,
TENT5C, TEX10, TFAP2C, TFPI, TLE4, TLR4, TM4SF4, TMED5, TNFRSF21, TRAF3IP2, TRAF5, TRH, TTR, TWSG1, UGCG, VNN1, VRK1, VTCN1, WIF1, WWC1, XPNPEP1, ZEB1, ZFP36L2, ZNF185, ZNF586
